# LJP005 MCF10A 24H-CGP-60474-1.11

Organism: Homo sapiens
Source: Enrichr library LINCS L1000 Chem Pert
Set type: genes differentially expressed after treatment with a drug or compound
Resource: https://clue.io/

Up-regulated or higher (129):
ADH1B MED13L EXPH5 ACKR1 SMA4 ATXN1 MXRA5 LTBP1 EGFL6 DACH1 FAM13A CYP2J2 COL11A1 TRAK2 ESR1 CD52 RBP1 ZSCAN18 MMP9 IRF9 CCL5 CD9 IL2RG SULF1 JAM2
PLIN1 HILPDA C1orf54 ANXA9 STC1 RBP4 VWF PDGFRA FHL1 HACD1 PRSS23 GAGE3 MAN1C1 GPNMB DEPTOR TRD ZNF148 THBS4 ABCG2 PYCR1 BLNK TSPAN7 EGR1 ITPR1 CLU
ASPN FMO2 ADA2 GPM6A RGS5 MYLK ALDH5A1 CD3D ERBB4 TRAC IFI27 VEGFA CTTN SFRP4 ACSS3 ADD3 IGFBP3 GNAI1 CKB ISG15 GATA3 SEMA3G CA12 GPR37 SLC38A1
IGFBP2 AKAP12 ACKR3 MYCN ZNF331 FRY AQP1 PTN COL10A1 IL6 ITM2A G0S2 ID4 RAB17 IL7R KCNMA1 TEK IFITM1 MAGEA3 ZNF586 CFD F2R SELENOP EFEMP2 ZNF264
RETREG1 CADM1 IGFBP5 F13A1 DKK3 PLVAP XIST GUSBP3 TFDP2 THY1 PRKACB NOX4 CCN2 COL6A3 HIP1 CALB1 HGF CARMIL1 QPRT LEF1 ENTPD1 ZNF91 C2CD2L CD4 ATP2B1
PLPP3 RASGRP1 TRBC1 ADGRF5

Down-regulated or lower (103):
- ADGRG2 (adhesion G protein-coupled receptor G2)
- ADSL (adenylosuccinate lyase)
- AHNAK2 (AHNAK nucleoprotein 2)
- AKR1C3 (aldo-keto reductase family 1 member C3)
- ALCAM (activated leukocyte cell adhesion molecule)
- ANXA3 (annexin A3)
- ARNT2 (aryl hydrocarbon receptor nuclear translocator 2)
- ATP1B1 (ATPase Na+/K+ transporting subunit beta 1)
- CACYBP (calcyclin binding protein)
- CCNA2 (cyclin A2)
- CCT3 (chaperonin containing TCP1 subunit 3)
- CCT6A (chaperonin containing TCP1 subunit 6A)
- CDC20 (cell division cycle 20)
- CDC25A (cell division cycle 25A)
- CDC25B (cell division cycle 25B)
- CEBPB (CCAAT enhancer binding protein beta)
- CLTA (clathrin light chain A)
- CLTC (clathrin heavy chain)
- COPS7A (COP9 signalosome subunit 7A)
- CSE1L (chromosome segregation 1 like)
- CYP1B1 (cytochrome P450 family 1 subfamily B member 1)
- DDIT4 (DNA damage inducible transcript 4)
- DDX21 (DExD-box helicase 21)
- DNAJA1 (DnaJ heat shock protein family (Hsp40) member A1)
- DNAJB1 (DnaJ heat shock protein family (Hsp40) member B1)
- DPYSL2 (dihydropyrimidinase like 2)
- DSC3 (desmocollin 3)
- EZH2 (enhancer of zeste 2 polycomb repressive complex 2 subunit)
- FBL (fibrillarin rRNA 2'-O-methyltransferase)
- FOSL1 (FOS like 1, AP-1 transcription factor subunit)
- GABRP (gamma-aminobutyric acid type A receptor subunit pi)
- HNRNPAB (heterogeneous nuclear ribonucleoprotein A/B)
- HOXA5 (homeobox A5)
- HSP90AA1 (heat shock protein 90 alpha family class A member 1)
- HSPA1A (heat shock protein family A (Hsp70) member 1A)
- HSPA8 (heat shock protein family A (Hsp70) member 8)
- ILF2 (interleukin enhancer binding factor 2)
- IMPDH2 (inosine monophosphate dehydrogenase 2)
- KARS1 (lysyl-tRNA synthetase 1)
- KLF4 (KLF transcription factor 4)
- KLK11 (kallikrein related peptidase 11)
- KLK5 (kallikrein related peptidase 5)
- KPNA2 (karyopherin subunit alpha 2)
- KRT14 (keratin 14)
- KRT15 (keratin 15)
- KRT17 (keratin 17)
- KRT5 (keratin 5)
- KRT6B (keratin 6B)
- KRT7 (keratin 7)
- LBR (lamin B receptor)
- LRRC59 (leucine rich repeat containing 59)
- MAFF (MAF bZIP transcription factor F)
- MARCKSL1 (MARCKS like 1)
- MKNK2 (MAPK interacting serine/threonine kinase 2)
- MMP2 (matrix metallopeptidase 2)
- MMP7 (matrix metallopeptidase 7)
- MTHFD2 (methylenetetrahydrofolate dehydrogenase (NADP+ dependent) 2, methenyltetrahydrofolate cyclohydrolase)
- MYBPC1 (myosin binding protein C1)
- MYC (MYC proto-oncogene, bHLH transcription factor)
- NET1 (neuroepithelial cell transforming 1)
- NOP16 (NOP16 nucleolar protein)
- NOP56 (NOP56 ribonucleoprotein)
- NUP62 (nucleoporin 62)
- PCNA (proliferating cell nuclear antigen)
- PHB1 (prohibitin 1)
- PKP1 (plakophilin 1)
- PNP (purine nucleoside phosphorylase)
- PSMD12 (proteasome 26S subunit, non-ATPase 12)
- PSMG1 (proteasome assembly chaperone 1)
- PTBP1 (polypyrimidine tract binding protein 1)
- PUF60 (poly(U) binding splicing factor 60)
- RNPS1 (RNA binding protein with serine rich domain 1)
- S100A2 (S100 calcium binding protein A2)
- S100A9 (S100 calcium binding protein A9)
- SCAND1 (SCAN domain containing 1)
- SERBP1 (SERPINE1 mRNA binding protein 1)
- SERPINB5 (serpin family B member 5)
- SFN (stratifin)
- SLC16A3 (solute carrier family 16 member 3)
- SNAI2 (snail family transcriptional repressor 2)
- SNRPB (small nuclear ribonucleoprotein polypeptides B and B1)
- STOML2 (stomatin like 2)
- TCERG1 (transcription elongation regulator 1)
- TCN1 (transcobalamin 1)
- TIMM9 (translocase of inner mitochondrial membrane 9)
- TIPARP (TCDD inducible poly(ADP-ribose) polymerase)
- TM4SF1 (transmembrane 4 L six family member 1)
- TNFRSF10B (TNF receptor superfamily member 10b)
- TRAPPC3 (trafficking protein particle complex subunit 3)
- TRIM29 (tripartite motif containing 29)
- TUBA4A (tubulin alpha 4a)
- TUBB3 (tubulin beta 3 class III)
- TUBB4B (tubulin beta 4B class IVb)
- TUBB6 (tubulin beta 6 class V)
- TXLNA (taxilin alpha)
- TXNRD1 (thioredoxin reductase 1)
- TYMS (thymidylate synthetase)
- UAP1 (UDP-N-acetylglucosamine pyrophosphorylase 1)
- UBE2I (ubiquitin conjugating enzyme E2 I)
- UBE2S (ubiquitin conjugating enzyme E2 S)
- USP22 (ubiquitin specific peptidase 22)
- VCP (valosin containing protein)
- YBX3 (Y-box binding protein 3)
